XAV-939
Homo sapiens, Enrichr library LINCS L1000 Chem Pert Consensus Sigs

Set type: genes differentially expressed after treatment with a drug or compound
Resource: https://maayanlab.cloud/sigcom-lincs/#/Download

Up-regulated or higher (246):
MAP2K6, CLCA2, TDG, NPTN, JMJD6, TFRC, ELP1, FBXO21, TLE4, MED24, ARHGDIB, SMC2, TFPI, C1S, BAZ1A, NELL2, PDZK1IP1, DMXL2, UBP1, TBC1D4, MAP3K5, ELAVL4, IER3, SACM1L, TXN,
LMO2, HOPX, LMNB1, RTN1, NUP205, RRM2, PRDX2, FANCL, GALNT12, LYPD3, ANGPT1, NETO2, NOL11, SLC16A1, AIM2, PBX1, SUB1, CHGB, TBC1D9B, ADCY1, FASTKD5, MREG, ADGRL2, MDFIC, RESF1,
ATP8A1, AKR1B10, SKP2, HOXB2, PCF11, CXCL10, MAGEA3, GREM1, IFI16, NUSAP1, OLFM1, CYP1B1, CA2, PRC1, UBA1, GSTA1, PCLAF, PSMD3, CLIC2, MRPS7, KPNA2, TSPAN7, AKAP7, RPS6KA1, CD200,
TARP, ALDH1A2, MAP3K4, KMO, USP33, TCTA, TSPAN12, CXCL11, S100A9, MMP12, LXN, EDRF1, SCN3A, PLAT, MEIS2, GALNT14, LYZ, OSBPL8, LY6E, TGFBR3, CRABP2, IARS2, ZNF586, DDX3X, F12,
IKBKE, P2RX5, ZDHHC6, MEOX2, HACD2, SERPINB4, CFI, PRKAR2B, TGM2, CXCL9, RAD23B, LSR, NEK2, LY75, TAOK3, LRRC40, SELENOT, SIAH2, C2CD5, CASP10, HPGD, CCNA2, ERGIC2, PRKCD, L1CAM,
FNBP1, PRKD3, COG7, CD58, FLT3, FABP5, DPP8, SPTLC1, VAMP1, IGFBP5, PDE1A, PLIN2, WBP11, RFX5, PODXL, CCL19, RBBP7, GRWD1, NRN1, NDN, OPN3, HLA-DOB, SFRP1, RHOH, ISCA1,
SERPINB3, EDN3, PLCL2, PRP4K, ABCA8, JPT1, SERPINE2, TIPARP, MSX1, TASOR, DPYD, FAM3C, CXCL12, KIF20A, CPM, PNISR, PPP2R1B, NHERF1, RUSC1, SLC47A1, GNAS, CD44, CA12, C3, RAPGEF4,
NPTX1, PLCL1, GAL, ADPGK, KCNN2, NUP85, ARHGEF3, MPZL2, EXOSC4, PTCH1, ADM, SPTSSA, GOLT1B, COLEC12, SERPINB9, KYNU, PSMD12, PRPH, CRYBG1, NPY1R, INSM1, MGP, PLEK, LDHA, CDC20,
MPPED2, PRKCB, POLG2, ICMT, NT5DC2, ALDH9A1, ARHGAP32, NID1, HSPA8, MMP9, LDB2, CPSF6, PTTG1, GZMA, SUV39H1, UBE2A, TMEM158, S100A7, FLT1, MAPK13, FGL2, GRIA2, ADH1B, KLHL3, CCL8,
CTSC, RAB25, RNF11, IFI30, CD8A, GNPTAB, LAMB1, LAMA4, ATP1B3, HOXC6, CLEC11A, ITGA4, TCIM, CHST2, TCN1, DNAJA1, EHD3, BEX1, STMN2, CCL2, MXRA5

Down-regulated or lower (245):
SLC7A11, SHMT2, CYBB, STAB1, ABCC4, POLR2I, S100P, CAP2, DNAJB1, RPS4Y1, PLAAT3, SEMA3C, NOTCH2NLA, DDX3Y, BIN1, TES, COL14A1, SAMD4A, GRB7, MET, PSPH, MT1H, HMOX1, SYNJ2, MT1M,
TWIST1, GADD45A, ST6GALNAC2, CFD, AMOTL2, MYLK, SCRG1, KLHL21, BHLHE41, IGFBP1, ICAM2, HTRA1, SMAD3, SH3TC1, CORO1A, PHGDH, NT5E, PKP4, CDK5RAP3, ACKR3, ADRB2, MRPS16, CYB5R1, MICAL2, MAD1L1,
RPS6KA2, TCP11L1, ERAP1, SCGB1A1, MTHFD2, ERCC1, HSPA6, GPX3, NXN, ODC1, TRIB3, STK39, SDC4, MT1X, DDIT4, ZNF91, TNNT1, RBP4, COL9A2, CYTL1, CADM1, PTH2R, FST, BIK, IFIT2,
TSPAN4, COL2A1, GAS6, RGS20, TSPYL5, TKTL1, CUEDC1, PLEKHB1, MNAT1, ZNF395, KRT23, SLC38A1, KLF5, FERMT2, CEBPG, CSRP1, CD9, BCAM, CCNB1IP1, ACOT9, SORBS3, KLHL24, CUX2, DDIT3, NRBF2,
CPE, LYPD1, AREG, SOX9, PCK2, DUSP3, S100A2, VWF, ADO, ASNS, CASP2, FAM107A, IRF7, NUPR1, ANXA3, DIP2C, TSPO, FGFR3, CD163, DAP, SLC1A4, SHB, TTC39A, CHIC2, CLDN3,
MYBPC2, DES, SPARCL1, BBX, LYRM1, COQ8A, LTBP3, ACD, SERPINE1, KLK5, AZGP1, ZNF593, PMAIP1, ZBTB16, CEP57, RPA3, KDM5D, GADD45B, CDK2AP2, MT1HL1, FTH1, MYC, UPP1, COMP, SYNM,
EIF1AY, CPNE1, COL11A1, POPDC3, EZR, AAMDC, SCUBE2, IRS1, DNAJB2, GLUL, NSMF, MGMT, POMZP3, ENPP1, SH3BGR, TXNDC9, CLU, DDAH1, VSIG4, DFFA, IFRD1, CRISPLD2, EEF1D, PLXNB2, MLF1,
BCAT1, PTP4A3, RRBP1, CX3CR1, GPX4, NPC1, MMP3, MB, MT1F, NELFE, MAMLD1, ZDHHC4, NEBL, LTBP1, NAV2, LRRC15, ZIC1, GTF2IRD1, EFNB2, CKM, FPR1, PDE4DIP, RBP1, MFAP2, LIMK2,
MAP1LC3B, THBS4, PIK3CD, NME7, CRYAB, GSTZ1, MT1E, DOCK4, NEU1, CBS, PHC2, MBP, OLFML2B, CAPN6, TNFRSF12A, EIF4EBP1, ATF3, ALDH6A1, AUTS2, LARP6, SAT1, WIPI1, TSC22D3, RUBCNL, ASMTL,
KRT14, ALCAM, MT1G, STC2, DHCR24, WSB1, RFNG, CRELD2, BTG1, SUSD5, IFI6, ATF4, ALOX5, LIN37, TUFT1, FHL2, MGLL, ALDH2, FGGY, ELN
